Organism: Homo sapiens
Source: Harmonizome dataset Tahoe Therapeutics Tahoe 100M Perturbation Atlas
Set type: drug perturbation
Association: gene-drug perturbation associations by differential expression of gene following drug perturbation
Measurement: gene expression by RNA-seq

Increased expression (100):
ASPH, HSP90AA1, PABPC1, HSPA5, SAMD4A, ITGA2, ALCAM, DCBLD2, EFNA5, NDRG1, NAV2, SMAD3, ARRDC3, NR3C1, GPRC5A, HSP90B1, RUNX1, SGMS2, PLOD2, EEF2, HIVEP2, FHIT, FAM13A, GBE1, AREG,
LDHA, CD109, LMO7, VEGFA, KIAA1217, ADAM9, ELL2, ZNF292, TRIO, BHLHE40, MAL2, TOP2A, MYOF, ANO6, HNRNPA1, STEAP4, TAF1D, TMBIM6, NAMPT, SLC2A1, ZFP36L1, ATP11A, SVIL, DSCAM, DOCK5,
GALNT2, ZBTB38, DEK, INTS6, ATXN1, HMGB2, HSP90AB1, EEF1A1, RYBP, CLIP4, MBNL1, RAD21, OSMR, DPYSL2, CASK, BRD2, SON, CD55, NEDD4L, ASAP1, NHS, ARHGAP42, FER, FXR1, G2E3,
ERO1A, HNRNPC, CREB3L2, SEPTIN9, RNF145, EREG, PTK2, SMC4, RPLP0, CENPF, DUSP6, NFKBIZ, ECT2, MCTP2, CTNNB1, CCNI, NCOA7, ZSWIM6, TGFBR2, CLINT1, PEG10, NFKBIA, PMAIP1, CAPN2, SLC5A3

Decreased expression (100):
- PTMA (prothymosin alpha)
- FTL (ferritin light chain)
- TMSB10 (thymosin beta 10)
- LAMB3 (laminin subunit beta 3)
- TPT1 (tumor protein, translationally-controlled 1)
- RPL37A (ribosomal protein L37a)
- ACTG1 (actin gamma 1)
- EIF1 (eukaryotic translation initiation factor 1)
- RPS29 (ribosomal protein S29)
- FBXO32 (F-box protein 32)
- RPLP2 (ribosomal protein lateral stalk subunit P2)
- WSB1 (WD repeat and SOCS box containing 1)
- YWHAZ (tyrosine 3-monooxygenase/tryptophan 5-monooxygenase activation protein zeta)
- RPS3 (ribosomal protein S3)
- HLA-B (major histocompatibility complex, class I, B)
- RPS12 (ribosomal protein S12)
- IFI27 (interferon alpha inducible protein 27)
- RPL23 (ribosomal protein L23)
- HLA-A (major histocompatibility complex, class I, A)
- MT2A (metallothionein 2A)
- CSTB (cystatin B)
- MAP1B (microtubule associated protein 1B)
- RPS13 (ribosomal protein S13)
- RPL9 (ribosomal protein L9)
- IFI6 (interferon alpha inducible protein 6)
- RPS17 (ribosomal protein S17)
- RPS25 (ribosomal protein S25)
- ARID4B (AT-rich interaction domain 4B)
- RPL31 (ribosomal protein L31)
- RPS23 (ribosomal protein S23)
- RPS6 (ribosomal protein S6)
- RPS27A (ribosomal protein S27a)
- ABCA1 (ATP binding cassette subfamily A member 1)
- PLAUR (plasminogen activator, urokinase receptor)
- UPP1 (uridine phosphorylase 1)
- LAMC2 (laminin subunit gamma 2)
- LPP (LIM domain containing preferred translocation partner in lipoma)
- G0S2 (G0/G1 switch 2)
- RPS8 (ribosomal protein S8)
- TPM4 (tropomyosin 4)
- RPS19 (ribosomal protein S19)
- MDK (midkine)
- RPL37 (ribosomal protein L37)
- ISG15 (ISG15 ubiquitin like modifier)
- VIM (vimentin)
- RPL35A (ribosomal protein L35a)
- ITCH (itchy E3 ubiquitin protein ligase)
- UBE2H (ubiquitin conjugating enzyme E2 H)
- RPS10 (ribosomal protein S10)
- RPL34 (ribosomal protein L34)
- PTPN12 (protein tyrosine phosphatase non-receptor type 12)
- SLMAP (sarcolemma associated protein)
- RBM25 (RNA binding motif protein 25)
- ERBIN (erbb2 interacting protein)
- RPS27 (ribosomal protein S27)
- OGA (O-GlcNAcase)
- TMEM165 (transmembrane protein 165)
- RPS21 (ribosomal protein S21)
- RPL15 (ribosomal protein L15)
- RPL36 (ribosomal protein L36)
- RPL36A (ribosomal protein L36a)
- SOX4 (SRY-box transcription factor 4)
- CD63 (CD63 molecule)
- RPL11 (ribosomal protein L11)
- ENO2 (enolase 2)
- UBE2D3 (ubiquitin conjugating enzyme E2 D3)
- UQCRB (ubiquinol-cytochrome c reductase binding protein)
- EEF1D (eukaryotic translation elongation factor 1 delta)
- MICAL3 (microtubule associated monooxygenase, calponin and LIM domain containing 3)
- BASP1 (brain abundant membrane attached signal protein 1)
- RPL7A (ribosomal protein L7a)
- RPL38 (ribosomal protein L38)
- RALA (RAS like proto-oncogene A)
- PDLIM5 (PDZ and LIM domain 5)
- RPS14 (ribosomal protein S14)
- IGFBP3 (insulin like growth factor binding protein 3)
- RPS24 (ribosomal protein S24)
- MBOAT2 (membrane bound glycerophospholipid O-acyltransferase 2)
- RPLP1 (ribosomal protein lateral stalk subunit P1)
- RPL19 (ribosomal protein L19)
- H3-3B (H3.3 histone B)
- CAVIN1 (caveolae associated protein 1)
- RPL26 (ribosomal protein L26)
- SMURF1 (SMAD specific E3 ubiquitin protein ligase 1)
- RBM39 (RNA binding motif protein 39)
- COXFA4L3 (cytochrome c oxidase associated subunit FA4L3)
- RPS16 (ribosomal protein S16)
- MSI2 (musashi RNA binding protein 2)
- KLHL24 (kelch like family member 24)
- MDM2 (MDM2 proto-oncogene)
- S100A11 (S100 calcium binding protein A11)
- BMPR2 (bone morphogenetic protein receptor type 2)
- STRN3 (striatin 3)
- FBXL20 (F-box and leucine rich repeat protein 20)
- MAP3K13 (mitogen-activated protein kinase kinase kinase 13)
- RPL30 (ribosomal protein L30)
- TANC2 (tetratricopeptide repeat, ankyrin repeat and coiled-coil containing 2)
- RAI14 (retinoic acid induced 14)
- FUT8 (fucosyltransferase 8)
- YWHAB (tyrosine 3-monooxygenase/tryptophan 5-monooxygenase activation protein beta)

Set: AT7519_NCI-H2347
AT7519 perturbation in NCI-H2347 cell line (Tahoe Therapeutics)
